Organism: Homo sapiens
Source: ChEA3 benchmark signatures
Content: genes that go down after a single transcription factor is knocked out, knocked down or overexpressed (GEO study)

Genes (292):
AASDHPPT, AGPAT5, AHI1, ANGEL2, ANKLE2, ANKRD50, ANLN, ARIH2, ARL1, ARMC1, ASF1A, ASF1B, ASPM, ATG5, AUNIP, AURKA, AURKB, AUTS2, BCAT1, BIRC5, BMPR2, BNC2, BTF3L4, BUB1, CALM1,
CAMSAP2, CAND1, CAVIN2, CBR4, CCDC14, CCNB1, CCNB2, CCNF, CCSER2, CCT5, CD47, CDC20, CDC45, CDC50A, CDC7, CDCA2, CDCA3, CDCA5, CDCA7, CDCA8, CDKN1C, CDKN3, CDT1, CEBPG, CENPA,
CENPE, CENPF, CENPM, CENPU, CEP44, CEP55, CHD9, CIAO1, CISD2, CKAP2L, CKS2, CLDN5, CNOT6, COA5, COLGALT1, COX20, CPSF2, CTPS1, DCAF7, DDX18, DDX46, DEK, DLGAP5, DNAJC15, DNAJC9,
DPYSL3, DR1, DTL, E2F2, ECT2, EFCAB14, EFHD2, EIF2S1, EIF2S2, EML4, EP400, ESYT2, ETF1, FAR1, FEN1, FLNB, FNDC5, FOXM1, FRMD4A, GFM1, GID8, GINS2, GINS3, GLS, GMFB,
GNB1, GOLT1B, GPT2, GRSF1, GSE1, GTSE1, H2AX, H2AZ1, H4C3, HES6, HJURP, HMGB2, HMMR, HNRNPA0, HNRNPA1, HNRNPA1P10, HNRNPA1P33, HNRNPH3, HSBP1, HSPA5, HSPH1, IPO5, JPT1, KCTD10, KIF11,
KIF14, KIF20A, KIF20B, KIF22, KIF2C, KIF4A, KIFC1, KLHL42, KLHL9, KPNA3, LAMC1, LANCL2, LARP4B, LEPROTL1, LMNB1, LMNB2, LMO7, LRPPRC, LSM14A, MAMLD1, MAMSTR, MCM10, MCM2, MCM3, MCM4,
MCM6, MEF2C, MEF2D, MELK, MFF, MIS18BP1, MIX23, MKLN1, MSH6, MTAP, MTMR9, MXD3, MYBPH, MYOG, NAA15, NASP, NBN, NCAPG, NDC80, NEK2, NES, NETO2, NFIB, NR2C2AP, NUSAP1,
NXT1, OLFML2B, OPTN, PAFAH1B1, PAK1, PAQR4, PBK, PBX3, PDXK, PGM2, PIMREG, PLK1, POC1A, POLA2, POLE2, PPM1F, PRC1, PRKAA1, PRKD1, PRRC1, PRUNE2, PUM2, PURB, RAB10, RAB11A,
RAB1A, RAB22A, RAB3GAP2, RAD51AP1, RALA, RAN, RBM17, RBM25, RCOR3, REEP5, RFC4, RHOBTB3, RNASEH1, RNGTT, RPRD1A, RPS6KB1, RRM2, RSBN1, RWDD4, SACK1D, SAPCD2, SEPHS1, SERBP1, SET, SHD,
SHISA2, SIX4, SKA1, SKA3, SLC12A2, SLC20A2, SLC7A1, SMAD3, SMARCAD1, SMC6, SMIM7, SOX8, SPC24, SPIN4, SPIRE1, SRSF1, SRSF2, SRSF6, SRSF7, STIL, STK39, SUB1, SUMO3, SUV39H1, SYNPO2L,
TACC3, TCF3, TEX2, TIMP3, TK1, TMEM158, TMSB15A, TNNT2, TOMM20, TOP2A, TP53RK, TPMT, TPX2, TRA2B, TRIP13, TROAP, TSHZ3, TTL, TUBB4B, TXNDC12, UBE2C, UBE2J1, UBE2N, UBE2Q1, UBE2T,
UBL3, UHRF1, USP13, USP9X, VASH2, VEZF1, VGLL3, VMA21, VPS36, WBP4, WDR36, WNT5A, XRCC5, ZHX3, ZMYM4, ZNF207, ZNF532

Experiment: DUX4 OE HUMAN GSE33799 CREEDSID GENE 1430 DOWN
